Organism: Homo sapiens
Source: Harmonizome dataset CMAP Signatures of Differentially Expressed Genes for Small Molecules
Set type: small molecule perturbation
Association: gene-small molecule associations by differential expression of gene following small molecule perturbation
Measurement: gene expression by microarray

Increased expression (99):
- ABCB6 (ATP binding cassette subfamily B member 6 (LAN blood group))
- ABCC3 (ATP binding cassette subfamily C member 3)
- ABCC6 (ATP binding cassette subfamily C member 6)
- ADRB3 (adrenoceptor beta 3)
- ALDH3B1 (aldehyde dehydrogenase 3 family member B1)
- AP1S1 (adaptor related protein complex 1 subunit sigma 1)
- ATF6B (activating transcription factor 6 beta)
- BAGE (B melanoma antigen)
- BDKRB1 (bradykinin receptor B1)
- BEND5 (BEN domain containing 5)
- BUB1 (BUB1 mitotic checkpoint serine/threonine kinase)
- C1RL (complement C1r subcomponent like)
- CA5B (carbonic anhydrase 5B)
- CASZ1 (castor zinc finger 1)
- CCNG2 (cyclin G2)
- CD7 (CD7 molecule)
- CDH6 (cadherin 6)
- CDKN1C (cyclin dependent kinase inhibitor 1C)
- CELSR2 (cadherin EGF LAG seven-pass G-type receptor 2)
- CLCN6 (Cl-/H+ antiporter 6)
- CNNM1 (cyclin and CBS domain divalent metal cation transport mediator 1)
- COMT (catechol-O-methyltransferase)
- CSF2RB (colony stimulating factor 2 receptor subunit beta)
- CWH43 (cell wall biogenesis 43 C-terminal homolog)
- DNAJB9 (DnaJ heat shock protein family (Hsp40) member B9)
- FBLN1 (fibulin 1)
- FBXW7 (F-box and WD repeat domain containing 7)
- FGF1 (fibroblast growth factor 1)
- FRMD1 (FERM domain containing 1)
- GABRB2 (gamma-aminobutyric acid type A receptor subunit beta2)
- GGA2 (golgi associated, gamma adaptin ear containing, ARF binding protein 2)
- GLRA1 (glycine receptor alpha 1)
- GNAO1 (G protein subunit alpha o1)
- GPR137 (G protein-coupled receptor 137)
- GPR37 (G protein-coupled receptor 37)
- H4C4 (H4 clustered histone 4)
- HOXB2 (homeobox B2)
- HRK (harakiri, BCL2 interacting protein)
- IGHMBP2 (immunoglobulin mu DNA binding protein 2)
- INE1 (inactivation escape 1)
- KERA (keratocan)
- KL (klotho)
- KRT34 (keratin 34)
- KRT6A (keratin 6A)
- LILRA2 (leukocyte immunoglobulin like receptor A2)
- LOC390998
- LPAR4 (lysophosphatidic acid receptor 4)
- LPL (lipoprotein lipase)
- MAP3K5 (mitogen-activated protein kinase kinase kinase 5)
- MAP7 (microtubule associated protein 7)
- MATN3 (matrilin 3)
- MBNL3 (muscleblind like splicing regulator 3)
- MDFI (MyoD family inhibitor)
- MFAP3 (microfibril associated protein 3)
- MSH4 (mutS homolog 4)
- NIPAL2 (NIPA like domain containing 2)
- NME5 (NME/NM23 family member 5)
- OVOL1 (ovo like transcriptional repressor 1)
- PCOLCE (procollagen C-endopeptidase enhancer)
- PDE6C (phosphodiesterase 6C)
- PHF20 (PHD finger protein 20)
- PIK3IP1 (phosphoinositide-3-kinase interacting protein 1)
- PLD1 (phospholipase D1)
- POU2F2 (POU class 2 homeobox 2)
- PRSS53 (serine protease 53)
- PTK7 (protein tyrosine kinase 7 (inactive))
- RHEB (Ras homolog, mTORC1 binding)
- RPP25 (ribonuclease P/MRP subunit p25)
- SAA4 (serum amyloid A4, constitutive)
- SC5D (sterol-C5-desaturase)
- SCIN (scinderin)
- SORBS2 (sorbin and SH3 domain containing 2)
- SPARCL1 (SPARC like 1)
- SPHK2 (sphingosine kinase 2)
- SPRYD7 (SPRY domain containing 7)
- SRGAP3 (SLIT-ROBO Rho GTPase activating protein 3)
- STAC (SH3 and cysteine rich domain)
- STK4 (serine/threonine kinase 4)
- SULT1A2 (sulfotransferase family 1A member 2)
- SYN3 (synapsin III)
- TAF1 (TATA-box binding protein associated factor 1)
- TAPBP (TAP binding protein)
- TBC1D1 (TBC1 domain family member 1)
- TCP11L1 (t-complex 11 like 1)
- TGFBR2 (transforming growth factor beta receptor 2)
- TLE4 (TLE family member 4, transcriptional corepressor)
- TLN2 (talin 2)
- TMEM120B (transmembrane protein 120B)
- TNFRSF11B (TNF receptor superfamily member 11b)
- UBOX5 (U-box domain containing 5)
- VPS45 (vacuolar protein sorting 45 homolog)
- VTCN1 (V-set domain containing T cell activation inhibitor 1)
- WDTC1 (WD and tetratricopeptide repeats 1)
- YY2 (YY2 transcription factor)
- ZNF117 (zinc finger protein 117)
- ZNF174 (zinc finger protein 174)
- ZNF702P (zinc finger protein 702, pseudogene)
- ZNF710 (zinc finger protein 710)
- ZNF76 (zinc finger protein 76)

Decreased expression (98):
- A1CF (APOBEC1 complementation factor)
- AATF (apoptosis antagonizing transcription factor)
- ALS2CL (ALS2 C-terminal like)
- AMT (aminomethyltransferase)
- APLP1 (amyloid beta precursor like protein 1)
- APOL6 (apolipoprotein L6)
- ASB13 (ankyrin repeat and SOCS box containing 13)
- BDH1 (3-hydroxybutyrate dehydrogenase 1)
- BRIP1 (BRCA1 interacting DNA helicase 1)
- C1orf159 (chromosome 1 open reading frame 159)
- CMKLR2 (chemerin chemokine-like receptor 2)
- CNTNAP1 (contactin associated protein 1)
- CTSD (cathepsin D)
- CUL9 (cullin 9)
- CWC25 (CWC25 spliceosome associated protein)
- DDX60 (DExD/H-box helicase 60)
- DEAF1 (DEAF1 transcription factor)
- DGCR11 (DiGeorge syndrome critical region gene 11)
- DHX38 (DEAH-box helicase 38)
- DNAJC22 (DnaJ heat shock protein family (Hsp40) member C22)
- EAF2 (ELL associated factor 2)
- EIF5A2 (eukaryotic translation initiation factor 5A2)
- ELOVL4 (ELOVL fatty acid elongase 4)
- EN2 (engrailed homeobox 2)
- FBXL6 (F-box and leucine rich repeat protein 6)
- FLCN (folliculin)
- FZD8 (frizzled class receptor 8)
- GARRE1 (granule associated Rac and RHOG effector 1)
- GFPT2 (glutamine--fructose-6-phosphate transaminase 2)
- HINFP (histone H4 transcription factor)
- IL4R (interleukin 4 receptor)
- IRF1 (interferon regulatory factor 1)
- ITPKC (inositol-trisphosphate 3-kinase C)
- JCAD (junctional cadherin 5 associated)
- LAMA5 (laminin subunit alpha 5)
- LIG1 (DNA ligase 1)
- LOC730101 (uncharacterized LOC730101)
- LRRC42 (leucine rich repeat containing 42)
- LY6G5C (lymphocyte antigen 6 family member G5C)
- MAMLD1 (mastermind like domain containing 1)
- MCTP2 (multiple C2 and transmembrane domain containing 2)
- METTL25B (methyltransferase like 25B)
- MFSD12 (major facilitator superfamily domain containing 12)
- MRNIP (MRN complex interacting protein)
- MTG1 (mitochondrial ribosome associated GTPase 1)
- NADSYN1 (NAD synthetase 1)
- NECAB3 (N-terminal EF-hand calcium binding protein 3)
- NID2 (nidogen 2)
- NOL12 (nucleolar protein 12)
- NR3C2 (nuclear receptor subfamily 3 group C member 2)
- NTHL1 (nth like DNA glycosylase 1)
- NUBP2 (NUBP iron-sulfur cluster assembly factor 2, cytosolic)
- NUDT2 (nudix hydrolase 2)
- NUP62CL (nucleoporin 62 C-terminal like)
- NXPE3 (neurexophilin and PC-esterase domain family member 3)
- NXPH4 (neurexophilin 4)
- PGGT1B (protein geranylgeranyltransferase type I subunit beta)
- PIM1 (Pim-1 proto-oncogene, serine/threonine kinase)
- PIP5K1C (phosphatidylinositol-4-phosphate 5-kinase type 1 gamma)
- PLEKHO2 (pleckstrin homology domain containing O2)
- POLM (DNA polymerase mu)
- PPDPF (pancreatic progenitor cell differentiation and proliferation factor)
- PRR14L (proline rich 14 like)
- PTBP2 (polypyrimidine tract binding protein 2)
- PTPN6 (protein tyrosine phosphatase non-receptor type 6)
- RAB3A (RAB3A, member RAS oncogene family)
- RAD54L2 (RAD54 like 2)
- RHBDF2 (rhomboid 5 homolog 2)
- RNF122 (ring finger protein 122)
- RPL10L (ribosomal protein L10 like)
- RPS6KA1 (ribosomal protein S6 kinase A1)
- SCAMP5 (secretory carrier membrane protein 5)
- SCD5 (stearoyl-CoA desaturase 5)
- SIK1 (salt inducible kinase 1)
- SLC12A9 (solute carrier family 12 member 9)
- SLITRK5 (SLIT and NTRK like family member 5)
- SNHG3 (small nucleolar RNA host gene 3)
- STAG3L4 (STAG3 cohesin complex component like 4 (pseudogene))
- TCF7L1 (transcription factor 7 like 1)
- TGS1 (trimethylguanosine synthase 1)
- TMCC2 (transmembrane and coiled-coil domain family 2)
- TMEM165 (transmembrane protein 165)
- TNRC6B (trinucleotide repeat containing adaptor 6B)
- TPMT (thiopurine S-methyltransferase)
- TPST2 (tyrosylprotein sulfotransferase 2)
- TRDMT1 (tRNA aspartic acid methyltransferase 1)
- TRIM52 (tripartite motif containing 52)
- TRMU (tRNA mitochondrial 2-thiouridylase)
- TRPC4AP (transient receptor potential cation channel subfamily C member 4 associated protein)
- TRPM2 (transient receptor potential cation channel subfamily M member 2)
- TSKU (tsukushi, small leucine rich proteoglycan)
- TTC4 (tetratricopeptide repeat domain 4)
- YJU2B (YJU2 splicing factor homolog B)
- ZDHHC4 (zDHHC palmitoyltransferase 4)
- ZMYM1 (zinc finger MYM-type containing 1)
- ZNF276 (zinc finger protein 276)
- ZNF408 (zinc finger protein 408)
- ZNF574 (zinc finger protein 574)

Gene list: delsoline-5858
